L-Eflornithine (monohydrochloride)_C32
Homo sapiens, Harmonizome dataset Tahoe Therapeutics Tahoe 100M Perturbation Atlas

L-Eflornithine (monohydrochloride) perturbation in C32 cell line (Tahoe Therapeutics)

Set type: drug perturbation
Association: gene-drug perturbation associations by differential expression of gene following drug perturbation
Measurement: gene expression by RNA-seq

Increased expression (100):
FN1, CD109, NAMPT, PPFIBP1, MT2A, UBR5, HIVEP3, ICAM1, HIF1A, PTPN12, PLA2G4A, DSCAM, HSP90AB1, ESYT2, PRELID2, PI15, APP, VMP1, RNF145, EGLN1, APLP2, SPRED1, AHR, KMT2E, WWTR1,
CDC73, CPEB2, KMT2C, UBC, EPS8, SERPINA3, RTN4, CDK19, NAV2, GOLGA4, HIVEP2, LEF1, SLC2A3, LUC7L2, ITPR2, COPA, RBM33, ARRDC3, UHMK1, OGA, PAN3, MT1X, SRPK2, TPR, ZNF654,
AFDN, TMEM178B, MDM2, NFKBIZ, HELZ, RNF19A, ENO1, BIRC2, ZNF292, SPAG9, CTNND1, TSC22D1, ZC3H11A, SPRED2, PRKAR1A, IL1RAP, CCNL1, TANC1, ZYX, ASPH, UBE2H, SUCO, IL6ST, RNMT, AKAP13,
CSNK1A1, MRTFA, WDR45B, WASL, TOP1, CTNNA1, KTN1, MED13L, CHD1, STOM, VCL, HBP1, CUL3, YAP1, RB1CC1, ETNK1, RAP1B, STAT3, RCAN1, PRRC2C, FOXJ3, FNDC3B, RBM39, ARHGAP5, TNNC1

Decreased expression (100):
- GAPDH (glyceraldehyde-3-phosphate dehydrogenase)
- IGFBP5 (insulin like growth factor binding protein 5)
- VGF (VGF nerve growth factor inducible)
- MAGI2 (membrane associated guanylate kinase, WW and PDZ domain containing 2)
- HSPA5 (heat shock protein family A (Hsp70) member 5)
- IMMP2L (inner mitochondrial membrane peptidase subunit 2)
- NLGN1 (neuroligin 1)
- TMSB10 (thymosin beta 10)
- SCD (stearoyl-CoA desaturase)
- NAV3 (neuron navigator 3)
- NDRG1 (N-myc downstream regulated 1)
- HLA-B (major histocompatibility complex, class I, B)
- S100A6 (S100 calcium binding protein A6)
- TIMP3 (TIMP metallopeptidase inhibitor 3)
- MAML3 (mastermind like transcriptional coactivator 3)
- FRMD4A (FERM domain containing 4A)
- LMNA (lamin A/C)
- HSP90AA1 (heat shock protein 90 alpha family class A member 1)
- CDK14 (cyclin dependent kinase 14)
- EHBP1 (EH domain binding protein 1)
- HSP90B1 (heat shock protein 90 beta family member 1)
- CUX1 (cut like homeobox 1)
- TMTC2 (transmembrane O-mannosyltransferase targeting cadherins 2)
- CPED1 (cadherin like and PC-esterase domain containing 1)
- HMGA2 (high mobility group AT-hook 2)
- KIRREL1 (kirre like nephrin family adhesion molecule 1)
- VIM (vimentin)
- HMCN1 (hemicentin 1)
- CALM1 (calmodulin 1)
- ZNF704 (zinc finger protein 704)
- LRRC23 (leucine rich repeat containing 23)
- SCFD2 (sec1 family domain containing 2)
- ACTG1 (actin gamma 1)
- RBMS3 (RNA binding motif single stranded interacting protein 3)
- CTTNBP2 (cortactin binding protein 2)
- LSAMP (limbic system associated membrane protein)
- PTCHD4 (patched domain containing 4)
- MMP16 (matrix metallopeptidase 16)
- SOX5 (SRY-box transcription factor 5)
- MACROD2 (mono-ADP ribosylhydrolase 2)
- KCNQ5 (potassium voltage-gated channel subfamily Q member 5)
- SEMA3A (semaphorin 3A)
- NEGR1 (neuronal growth regulator 1)
- IL1RAPL1 (interleukin 1 receptor accessory protein like 1)
- PTMA (prothymosin alpha)
- CD74 (CD74 molecule)
- NPAS2 (neuronal PAS domain protein 2)
- AHNAK (AHNAK nucleoprotein)
- GPC6 (glypican 6)
- DCT (dopachrome tautomerase)
- TPT1 (tumor protein, translationally-controlled 1)
- MARCKS (myristoylated alanine rich protein kinase C substrate)
- GDF15 (growth differentiation factor 15)
- RPL37A (ribosomal protein L37a)
- POLR2A (RNA polymerase II subunit A)
- NUCKS1 (nuclear casein kinase and cyclin dependent kinase substrate 1)
- SNTB1 (syntrophin beta 1)
- SPARC (secreted protein acidic and cysteine rich)
- MDGA2 (MAM domain containing glycosylphosphatidylinositol anchor 2)
- PCDH7 (protocadherin 7)
- PLCB1 (phospholipase C beta 1)
- FRMD5 (FERM domain containing 5)
- ARPC1B (actin related protein 2/3 complex subunit 1B)
- NAALADL2 (N-acetylated alpha-linked acidic dipeptidase like 2)
- BACE2 (beta-secretase 2)
- EBF1 (EBF transcription factor 1)
- PTPRD (protein tyrosine phosphatase receptor type D)
- CTSD (cathepsin D)
- RNF24 (ring finger protein 24)
- LINGO2 (leucine rich repeat and Ig domain containing 2)
- TPI1 (triosephosphate isomerase 1)
- VDAC1 (voltage dependent anion channel 1)
- AGAP1 (ArfGAP with GTPase domain, ankyrin repeat and PH domain 1)
- MTHFD1L (methylenetetrahydrofolate dehydrogenase (NADP+ dependent) 1 like)
- SLC9A1 (solute carrier family 9 member A1)
- RRBP1 (ribosome binding protein 1)
- ITGA3 (integrin subunit alpha 3)
- CCND1 (cyclin D1)
- GNAS (GNAS complex locus)
- LARGE1 (LARGE xylosyl- and glucuronyltransferase 1)
- NAV1 (neuron navigator 1)
- RUNX1 (RUNX family transcription factor 1)
- RPL35A (ribosomal protein L35a)
- IFRD1 (interferon related developmental regulator 1)
- HSPG2 (heparan sulfate proteoglycan 2)
- CALU (calumenin)
- RPTOR (regulatory associated protein of MTOR complex 1)
- SERPINE2 (serpin family E member 2)
- FBXL7 (F-box and leucine rich repeat protein 7)
- FOSB (FosB proto-oncogene, AP-1 transcription factor subunit)
- HSPB1 (heat shock protein family B (small) member 1)
- NRCAM (neuronal cell adhesion molecule)
- WSB1 (WD repeat and SOCS box containing 1)
- SEMA5A (semaphorin 5A)
- PDE4B (phosphodiesterase 4B)
- TBC1D22A (TBC1 domain family member 22A)
- CAVIN1 (caveolae associated protein 1)
- MYO1E (myosin IE)
- HILPDA (hypoxia inducible lipid droplet associated)
- RPLP1 (ribosomal protein lateral stalk subunit P1)
